Organism: Mus musculus
Source: Enrichr library Drug Perturbations from GEO 2014
Set type: genes differentially expressed after treatment with a drug or compound
Resource: http://www.ncbi.nlm.nih.gov/geo/

Up-regulated or higher (122):
102098_AT Actb Adk Ahcy Ahsg AI837905 Aldh2 Ang Apcs Apoa1 Apoa5 Apob Apoc1 Apoe Apoh Asgr1 Atf5 Atp1a1 B2m Calm2 Cd74 Cdo1 Cebpa Cebpb Ces1c
Ces3a Cfhr1 Cfhr2 Cfl1 Cp Csad Ctsb Ctss Cyp2c69 Cyp2d10 Cyp2e1 Cyp3a11 Cyp3a16 Dcn Eef2 Errfi1 F2 F5 Fabp1 Ftl1-ps2 G0s2 Gm12191 Gm14438 Gstm1 Gstm3
Gstp1 Hamp Hk1 Hsp90aa1 Hsp90ab1 Hspa8 Hspd1 Id2 Igf1 Igkv6-23 Itih3 Lcat Ldha Mir686 Psap Mug3-ps Mup19 Mup3 Mup5 Pah Pdia4 Pla2g12a Rbp4 Ppara Ppia
Prdx6 Proc Psma3 Ptma Pzp2 Rabac1 Rnase4 Rnasek Rpl10 Rpl10a Rpl13 Rpl19 Rpl27a Rpl28 Rpl36 Rpl41 Rpl5 Rpl7a Rpl8 Rplp1 Rps10 Rps11 Rps12 Rps16-ps2 Rps17
Rps18-ps6 Rps23 Rps24 Rps27a Rps27rt Rps28 Rps3 Rps3a1 Rps4x Serpina1a Serpina1d Serpinc1 Slc22a1 Stard10 Tle5 Tmem176a Tmem205 Tpt1 Ugt2b5 Vkorc1 Vtn Wfdc21

Down-regulated or lower (98):
- Krt8 (keratin 8)
- Serpina3m (serine (or cysteine) peptidase inhibitor, clade A, member 3M)
- Suclg2 (succinate-Coenzyme A ligase, GDP-forming, beta subunit)
- Hgs (HGF-regulated tyrosine kinase substrate)
- Ubc (ubiquitin C)
- H3f3b (H3.3 histone B)
- Hrg (histidine-rich glycoprotein)
- Cd1d2 (CD1d2 antigen)
- Slc10a1 (solute carrier family 10 (sodium/bile acid cotransporter family), member 1)
- Hsd11b1 (hydroxysteroid 11-beta dehydrogenase 1)
- Orm1 (orosomucoid 1)
- Bkgd (beta-keto-L-gulonate decarboxylase)
- Snrpb (small nuclear ribonucleoprotein B)
- Retsat (retinol saturase (all trans retinol 13,14 reductase))
- Ghr (growth hormone receptor)
- Actg1 (actin, gamma, cytoplasmic 1)
- Serpinf2 (serine (or cysteine) peptidase inhibitor, clade F, member 2)
- Plk3 (polo like kinase 3)
- Vnn1 (vanin 1)
- Dmgdh (dimethylglycine dehydrogenase precursor)
- Alas1 (aminolevulinic acid synthase 1)
- Nr1i3 (nuclear receptor subfamily 1, group I, member 3)
- Slc25a15 (solute carrier family 25 (mitochondrial carrier ornithine transporter), member 15)
- Aadac (arylacetamide deacetylase)
- Ces1d (carboxylesterase 1D)
- Hsd17b4 (hydroxysteroid (17-beta) dehydrogenase 4)
- Esd (esterase D/formylglutathione hydrolase)
- Atp5c1-ps (ATP synthase, H+ transporting, mitochondrial F1 complex, gamma polypeptide 1, pseudogene)
- Fmo5 (flavin containing monooxygenase 5)
- Ca3 (carbonic anhydrase 3)
- H2-D1 (histocompatibility 2, D region locus 1)
- Gcdh (glutaryl-Coenzyme A dehydrogenase)
- Ifitm3 (interferon induced transmembrane protein 3)
- BC026585
- Serpina1e (serine (or cysteine) peptidase inhibitor, clade A, member 1E)
- Chchd10 (coiled-coil-helix-coiled-coil-helix domain containing 10)
- Cps1 (carbamoyl-phosphate synthetase 1)
- Upp2 (uridine phosphorylase 2)
- Cyc1 (cytochrome c-1)
- Dnpep (aspartyl aminopeptidase)
- Reep6 (receptor accessory protein 6)
- Mt2 (metallothionein 2)
- Serpina1c (serine (or cysteine) peptidase inhibitor, clade A, member 1C)
- Serpina6 (serine (or cysteine) peptidase inhibitor, clade A, member 6)
- Inmt (indolethylamine N-methyltransferase)
- Orm2 (orosomucoid 2)
- Tfrc (transferrin receptor)
- Rbfox2 (RNA binding protein, fox-1 homolog (C. elegans) 2)
- Ywhaz (tyrosine 3-monooxygenase/tryptophan 5-monooxygenase activation protein, zeta polypeptide)
- Tlcd4 (TLC domain containing 4)
- Aldh3a2 (aldehyde dehydrogenase family 3, subfamily A2)
- Tpmt (thiopurine methyltransferase)
- Ly6e (lymphocyte antigen 6 family member E)
- Cisd1 (CDGSH iron sulfur domain 1)
- Apoa4 (apolipoprotein A-IV)
- Hpx (hemopexin)
- Aco2 (aconitase 2, mitochondrial)
- Ccl9 (C-C motif chemokine ligand 9)
- Tspo (translocator protein)
- Ptp4a1 (protein tyrosine phosphatase 4a1)
- Cyp4a12b (cytochrome P450, family 4, subfamily a, polypeptide 12B)
- Tdo2 (tryptophan 2,3-dioxygenase)
- Cyp4a14 (cytochrome P450, family 4, subfamily a, polypeptide 14)
- Fggy (FGGY carbohydrate kinase domain containing)
- Gsta2 (glutathione S-transferase, alpha 2 (Yc2))
- Uox (urate oxidase)
- H2-K2 (histocompatibility 2, K region locus 2)
- Slc38a4 (solute carrier family 38, member 4)
- H2-Q10 (histocompatibility 2, Q region locus 10)
- Acsl1 (acyl-CoA synthetase long-chain family member 1)
- Gstz1 (glutathione transferase zeta 1 (maleylacetoacetate isomerase))
- Lgals9 (lectin, galactose binding, soluble 9)
- S100a10 (S100 calcium binding protein A10 (calpactin))
- Cyp2d26 (cytochrome P450, family 2, subfamily d, polypeptide 26)
- Lypla1 (lysophospholipase 1)
- Cyp2a12 (cytochrome P450, family 2, subfamily a, polypeptide 12)
- Acta1 (actin alpha 1, skeletal muscle)
- Cyp2b9 (cytochrome P450, family 2, subfamily b, polypeptide 9)
- Pcbd1 (pterin 4 alpha carbinolamine dehydratase/dimerization cofactor of hepatocyte nuclear factor 1 alpha (TCF1) 1)
- 161913_R_AT
- Cyp3a13 (cytochrome P450, family 3, subfamily a, polypeptide 13)
- Sdhc (succinate dehydrogenase complex, subunit C, integral membrane protein)
- Erdr1x (erythroid differentiation regulator 1 x)
- Alad (aminolevulinate, delta-, dehydratase)
- Cyp4a10 (cytochrome P450, family 4, subfamily a, polypeptide 10)
- Slc7a2 (solute carrier family 7 (cationic amino acid transporter, y+ system), member 2)
- Nipsnap1 (nipsnap homolog 1)
- Cyp4v3 (cytochrome P450, family 4, subfamily v, polypeptide 3)
- Hsd17b11 (hydroxysteroid (17-beta) dehydrogenase 11)
- Grhpr (glyoxylate reductase/hydroxypyruvate reductase)
- Sardh (sarcosine dehydrogenase)
- Acaa1b (acetyl-Coenzyme A acyltransferase 1B)
- Serpina3c (serine (or cysteine) peptidase inhibitor, clade A, member 3C)
- Serpina3n (serine (or cysteine) peptidase inhibitor, clade A, member 3N)
- Cmbl (carboxymethylenebutenolidase homolog)
- LOC676708
- Krt18 (keratin 18)
- Gnmt (glycine N-methyltransferase)

Gene set: glipizide mus musculus gpl81 gds1808 chdir
Study: GDS1808
